RAD9A
Homo sapiens, CM4AI KOLF21J CRISPRi Gene Perturbation Atlas, Harmonizome

Up-regulated genes (362):
UBTF, C7orf25, FSCN1, BCL6, LDHD, ANKRD7, SHISA3, ASIC3, DCAF12L2, AHSP, LRIT3, ZNF563, RAG1, JCHAIN, H4C16, TMPRSS5, LRRK2, CALR3, AIPL1, USP35, CDC42EP1, PIGF, CLEC4G, CNTFR, RDH16,
ARID5B, ANXA2, CLTRN, GPR26, CYP3A5, GMNN, NKAPL, ZNF441, SNED1, DNAI3, TRIM34, RASA4B, AOC3, STAC3, TVP23B, SLC1A2, CCDC50, SLC25A20, PSMB10, FLRT3, MUC5B, PHPT1, PTPN4, CCDC134, SLC34A1,
CMTM1, GMEB1, ITIH6, CPNE5, ELP6, TTC22, DERL3, OAZ2, ANTXR2, DNAH2, FNDC5, PCDHB4, CLCN1, IER5L, H2BC13, SLC52A1, IFI16, LRRC73, PRSS27, SEMA6D, RANBP3, MMP28, PDE2A, MYO16, DGKG,
POU2F3, FBXO15, CD177, ANKRD31, CCDC175, ASGR2, PLVAP, ZNF597, CD248, ELMO1, KIAA0825, GABRQ, HAVCR1, ADGRA2, OSCP1, NGF, TAL2, NCCRP1, EFCAB12, SCRG1, LYG1, CMYA5, ITGA4, TFEC, CA1,
AKR1D1, TNFSF9, PWWP2B, KLHL10, CASR, IL5RA, CPA2, SLC49A3, JSRP1, SMIM43, TGFB3, BTN3A1, FRMPD2, NT5E, TCAP, PGF, ZGLP1, STK32C, SLITRK3, PLIN1, RAB33B, CREG2, TRIM15, TPPP2, DDIT4L,
PLSCR2, SHC4, H4C12, RPS27L, ARMC12, TSPAN31, ST8SIA3, MORN3, PGLYRP1, STAB2, MAPT, COL27A1, RAI2, TMEM196, ASB4, KCNIP3, SESN1, FBP2, CSPG5, HSBP1L1, ICA1L, ZC3H11C, MYH7B, SLC6A3, MAGEL2,
CDH26, IL15RA, IFITM1, ZSCAN5B, ADAM8, BTG2, ZBTB7C, HNRNPA3, ARL5C, PDPK1, TAMALIN, TGFBR3L, SH3TC2, THRB, TAFA3, SHC2, SNAP91, DORIP1, INHA, ACSL1, KLHDC1, AZGP1, FLRT1, PCDH12, OR6A2,
CFD, FAM181B, FAM220A, FCGR2A, APCDD1, SP140, NPIPA7, C1QL2, SYNDIG1, FGF7, ARRDC2, LOC124903233, ELN, DNAAF19, COL4A3, TINCR, LONRF3, SPACA9, SERPINA10, FOLR1, CD36, GPC4, KIAA0586, CERS6, GYPC,
GPNMB, QPCTL, SIRT4, OTOGL, COL28A1, PCDHGB7, PEX11A, DPPA3, TYMP, GIMAP5, XRCC4, APOBEC2, RAB40A, C19orf44, GNRH1, ADGRD1, BBS9, ALLC, SLC2A2, FGF1, SRP19, KLK5, CAPN9, SHPK, ZNF76,
TGM7, SLC22A6, TMEM102, KLHL17, MYLK, DEGS2, MAP7D2, ALX3, RDH12, ADH4, NUTM2G, CLDN19, CYP2B6, CHIC2, CORIN, HTATIP2, FAM90A1, RASSF5, ERICH6B, NUDCD3, NBPF9, SMIM18, ADAP2, TAS2R31, EXOC3L4,
SKP1, SLA2, COX7B2, RUVBL1, ACTG2, SAXO4, SULT1C4, C12orf42, LOC124903372, RRH, FNDC7, POGLUT2, UNC93A, KLRB1, GAPDHS, CCDC186, PHF14, FAM162A, RAD23B, LTBP4, HYAL2, PRPF40A, GPR3, ART3, RTF1,
EPCIP, NFIB, VLDLR, TOPORS, LRRC74A, NPIPA2, MADCAM1, GREM1, PDCD6IP, ADRB2, TTC17, PROX1, OLFM3, ERN2, B3GALT4, MESP2, TXLNB, TMED6, FGF16, ZNF223, GPR146, CHCHD10, CNNM1, SP6, MTNR1A,
VEGFD, SGO1, SPMIP4, ATAD2B, PTGDS, ZEB1, EFCAB9, SLC26A3, MAP3K6, SYTL3, GPR18, SCN10A, TEKTIP1, LIME1, BHLHA9, GATA4, CYP7B1, LY96, EAF2, FBXO48, TAFA1, TDRD3, ALKAL1, HRG, TMEM127,
IKZF3, SLC22A4, DKK2, GC, LEP, PSMB1, CDHR2, APOLTP, LSM10, AK9, SPATA21, TMEM219, SYNPO2L, CFAP44, RTN4RL1, ARSA, TMEM278, SMIM41, VWA3B, SESN3, PDE9A, SPINK2, C1orf87, CALHM5, SH3BGRL2,
MAFB, ZNF479, KIFAP3, RANBP6, CFAP47, KCTD16, NAA80, DRC3, RABEP1, PABPC1L2A, TM9SF3, SPATA45
